Organism: Homo sapiens
Source: Harmonizome dataset LINCS L1000 CMAP CRISPR Knockout Consensus Signatures
Set type: gene perturbation
Association: gene-gene associations by differential expression of gene A following perturbation of gene B
Measurement: gene expression by L1000 assay

Increased expression (250):
GNAS, GPRC5A, MT1X, IFI6, NEBL, LCN2, IKBKE, ZIC1, S100A8, SPRR3, S100A7, HTRA1, PI3, PDZK1IP1, AQP3, TRIM29, CXCL8, PLAUR, RCAN1, CASP2, CLTB, EIF2S3, KRT23, HSPA1A, THBS2,
AKAP8, S100A9, CRYAB, TNFRSF10B, EIF5A, SLC6A14, CHD7, RRS1, PADI2, RRAGD, CCND3, WIF1, RAB11FIP1, MT1HL1, ZMAT3, HSPH1, RNF167, KLK10, MX1, CXCL5, IFIT3, KRT14, OAS2, CHGB, RELB,
ALDH3B1, TNFAIP3, RGS4, CTSD, MT1H, TSLIG3A, CA12, CEACAM5, SPRR2B, SMC1A, LAMC2, FOSB, ABHD2, STC2, MVP, MT2A, SLPI, CEMIP, INAVA, ECM1, MKNK2, COCH, FXYD5, SPRR1B, PRAME,
BCL3, MINK1, CNOT4, LYPD3, RPS27L, TNIP1, NRCAM, ZYX, ANXA1, LRP4, SPRR1A, CDKN1A, PLEKHB1, FN1, DNAJB2, HK2, LGALS3BP, CXCL2, CYBA, OAS1, BAMBI, RHCG, KRT5, ROBO1, MT1G,
LRRC8D, WWC1, ZNF91, TRIP6, DNAJC6, PABPC4, MT1E, SMAD3, PKM, TRIM22, INHBA, SIRPA, TGFA, KRT6A, FXYD3, ISG20, KLK11, SLC18A1, PITX3, CAPN3, LCP1, TGFBI, ALOX15B, BBOX1, IFITM1,
OXTR, AMOTL2, GPI, CRABP1, MX2, CEACAM7, MAN1C1, FABP5, DPEP1, PNMA2, HSPA8, EGR1, XPO7, SIK1, SLC12A2, DEFB4A, SEMA5A, SP110, CDH2, PKD1P1, FNDC3B, BAX, BMP7, KRT7, DKK3,
LMCD1, IL17RA, TM4SF1, SLC5A6, IFI27, TNFSF13, ATIC, PLBD1, KRT6B, CX3CR1, FLRT3, NPIPB3, SERPINA3, ASCL1, GPR137B, CTPS1, MALT1, COPG1, ELF1, GRN, ACP5, FOXC1, TARBP1, CXCL1, RUNX1,
RND3, DDX11, KCNJ16, SH3BGRL3, PLK2, SERPINB2, NFAT5, IFITM2, TENT5A, LIF, RTCA, GDF15, ZC3H12A, MFAP3L, PTGES, LBH, SPR, CREB3L1, NIBAN1, KRT17, HERC6, IPO13, SP100, IFIT1, FGFBP1,
MYH7B, ELMO1, CD37, NDRG4, S100A11, PPP1R15A, KLF2, HMOX1, CSGALNACT1, PAK1, IFITM3, IL1RN, NOP16, CREB3L2, NDRG2, DHRS9, OSBPL9, CFB, TCN1, NEDD9, SORBS3, RAPGEF2, HSP90AB1, TLE4, RAB6B,
AOC1, NRN1, ISG15, RAB29, FABP7, PLIN3, RHBDF1, TUFT1, GATAD2A, ARHGAP17, ACLY, STEAP3, JUNB, FGF1, RABEP2, SOX10, GSTK1, PARP12, MT1F, PEBP1, FAR2, COG7, CYP27B1, TICAM1, OAS3

Decreased expression (249):
CXCL9, ENPP2, EPCAM, MAP7, SPARCL1, RRAGA, LYZ, CALD1, ADH1B, CCL19, PON3, TSPAN13, MECOM, CCL8, POLE2, MAD2L1, CLIC2, SI, RNASE1, ADAMDEC1, CD69, BAD, CXCL10, ASPH, P2RY14,
RAD51AP1, SSBP2, AKR1C3, GNA11, GZMA, FOXF1, TGFBR2, OIP5, ARNT2, REEP1, PCK1, CKS1B, GBP1, SPRY1, APOB, NUSAP1, NDUFB6, TMSB15A, VCAM1, DCK, CD40, KANK2, SELENOP, CHN2, CXCL11,
CD34, RHOA, UAP1, SAMSN1, TMEM267, SLC37A4, CLGN, NECTIN3, HLA-DPA1, HOPX, CDKN3, AMDHD2, TSPAN6, RARRES2, CP, PLA2G2A, GTF2A2, HPGD, TMEM126B, APOC3, DBF4, COMMD10, PBK, NPM3, APOA1,
GSTA1, TMEM106C, ITGB3BP, TIMP3, KIF20A, TMEM14B, ALDH1A1, TCEAL9, MPZL2, BTBD3, YEATS4, KDM5D, STOML2, NR2F1, APOA2, SLC3A1, ENPEP, PDK4, ADGRF5, ACTL6A, SELENOF, IQGAP2, NMU, RAMP1, GPR37,
GNG10, COL15A1, IFT74, ILF2, CAV1, SUB1, CILP, DYNLT1, HMGN5, GALNT3, ADH1C, ITGAE, SDC2, CPVL, PDCD6, IMPA2, CDKN2C, THAP9-AS1, CHKB, SEPTIN10, PLSCR4, CHN1, NEK2, PKP2, GBA1LP,
CLEC2B, CCNB2, PIR, THAP12, CLDND1, SPC25, SERPINB9, HOXB6, FANCG, CALCRL, AKAP7, CDS1, COPS4, KRT19, KLHDC2, MYO5C, TSPAN12, PSMD10, RESF1, GZMB, ZFP36L1, IGFBP1, ADGRG2, HMGB3, SAXO6,
RGS5, CPE, CYP3A4, RAPGEF5, TFPI, INSIG1, NUDT6, PLPP1, TMPRSS4, PLEKHF2, CD99, ARHGEF12, MNS1, FMO5, PTGS2, PPA2, PDGFD, FGL2, ACSL5, FASTKD3, ADIRF, ACYP1, MED7, PSPH, CDC25C,
STEAP1, FBXL5, SPA17, RAD23B, BCHE, GNAO1, CYBRD1, RPA3, PLPP3, RPS5, CKS2, ETS2, PTGER3, SERPINF1, LTF, ABCB1, TMEM14A, SLC1A1, FBXO5, UGT2B28, RPS6KA5, DLGAP5, STMN1, CDH5, RACGAP1,
MEX3D, PLOD2, RXRA, IDO1, APOBEC3G, HMGB1, ETNK1, SDHAF3, AKR7A2, TEX30, SLIT2, LGR4, H1-2, SERPINE2, COL4A2, NIPSNAP2, STK17A, RTN1, ELP5, SEMA6A, CLN5, ATF1, IGF1, REG3A, MRPL13,
SLC12A7, ATG5, DUT, DMTF1, ADIPOQ, MOCS2, G0S2, AGR2, CD2, TMEM38B, PRUNE1, SAR1B, TMEM106B, NDC80, HNMT, ANAPC10, CLU, EXOSC8, TRMT11, ARG2, MED21, PDZK1, SNX13, LAMA4

Gene list: INSM2
insulinoma-associated 2.  (NCBI Entrez Gene Database, 84684)
Link: https://ncbi.nlm.nih.gov/gene/84684
